ULK-101_AN3 CA
Homo sapiens, Harmonizome dataset Tahoe Therapeutics Tahoe 100M Perturbation Atlas

ULK-101 perturbation in AN3 CA cell line (Tahoe Therapeutics)

Set type: drug perturbation
Association: gene-drug perturbation associations by differential expression of gene following drug perturbation
Measurement: gene expression by RNA-seq

Increased expression (100):
- PRKG1 (protein kinase cGMP-dependent 1)
- HMGA2 (high mobility group AT-hook 2)
- MYOF (myoferlin)
- IMMP2L (inner mitochondrial membrane peptidase subunit 2)
- CADM2 (cell adhesion molecule 2)
- EGFR (epidermal growth factor receptor)
- TRIO (trio Rho guanine nucleotide exchange factor)
- GBE1 (1,4-alpha-glucan branching enzyme 1)
- SOX4 (SRY-box transcription factor 4)
- FGFR1 (fibroblast growth factor receptor 1)
- RAB7A (RAB7A, member RAS oncogene family)
- NFAT5 (nuclear factor of activated T cells 5)
- SCD (stearoyl-CoA desaturase)
- VIM (vimentin)
- AFF4 (ALF transcription elongation factor 4)
- FLNB (filamin B)
- CSNK1A1 (casein kinase 1 alpha 1)
- ARIH1 (ariadne RBR E3 ubiquitin protein ligase 1)
- DDIT4 (DNA damage inducible transcript 4)
- FNIP1 (folliculin interacting protein 1)
- HERC4 (HECT and RLD domain containing E3 ubiquitin protein ligase 4)
- SIK3 (SIK family kinase 3)
- LPP (LIM domain containing preferred translocation partner in lipoma)
- TSHZ2 (teashirt zinc finger homeobox 2)
- TSC22D1 (TSC22 domain family member 1)
- JMJD1C (jumonji domain containing 1C)
- CRIM1 (cysteine rich transmembrane BMP regulator 1)
- ITGB1 (integrin subunit beta 1)
- B3GALT1 (beta-1,3-galactosyltransferase 1)
- SKIL (SKI like proto-oncogene)
- ASAP1 (ArfGAP with SH3 domain, ankyrin repeat and PH domain 1)
- MTHFD1L (methylenetetrahydrofolate dehydrogenase (NADP+ dependent) 1 like)
- MICU1 (mitochondrial calcium uptake 1)
- ATP11A (ATPase phospholipid transporting 11A)
- TULP4 (TUB like protein 4)
- UTRN (utrophin)
- KDM5B (lysine demethylase 5B)
- AGAP1 (ArfGAP with GTPase domain, ankyrin repeat and PH domain 1)
- ATXN2 (ataxin 2)
- SLC2A3 (solute carrier family 2 member 3)
- MGP (matrix Gla protein)
- RAD51B (RAD51 paralog B)
- GMDS (GDP-mannose 4,6-dehydratase)
- RABGEF1 (RAB guanine nucleotide exchange factor 1)
- FRMD6 (FERM domain containing 6)
- STXBP5 (syntaxin binding protein 5)
- COL5A2 (collagen type V alpha 2 chain)
- FAF1 (Fas associated factor 1)
- LINGO2 (leucine rich repeat and Ig domain containing 2)
- MSRB3 (methionine sulfoxide reductase B3)
- ASCC3 (activating signal cointegrator 1 complex subunit 3)
- PRIM2 (DNA primase subunit 2)
- EGR1 (early growth response 1)
- ANO6 (anoctamin 6)
- NAV2 (neuron navigator 2)
- SPIDR (scaffold protein involved in DNA repair)
- ATOSA (atos homolog A)
- LMO7 (LIM domain 7)
- HNRNPA1 (heterogeneous nuclear ribonucleoprotein A1)
- STAG2 (STAG2 cohesin complex component)
- RACK1 (receptor for activated C kinase 1)
- HOXC10 (homeobox C10)
- HMGA1 (high mobility group AT-hook 1)
- PABPC1 (poly(A) binding protein cytoplasmic 1)
- RERE (arginine-glutamic acid dipeptide repeats)
- SAMD4A (sterile alpha motif domain containing 4A)
- SCAPER (S-phase cyclin A associated protein in the ER)
- EIF3A (eukaryotic translation initiation factor 3 subunit A)
- GTF2IRD1 (GTF2I repeat domain containing 1)
- SMARCC1 (SWI/SNF related BAF chromatin remodeling complex subunit C1)
- PARD3 (par-3 family cell polarity regulator)
- NGLY1 (N-glycanase 1)
- NPM1 (nucleophosmin 1)
- LARGE1 (LARGE xylosyl- and glucuronyltransferase 1)
- RAB3GAP2 (RAB3 GTPase activating non-catalytic protein subunit 2)
- TPST1 (tyrosylprotein sulfotransferase 1)
- MTUS1 (microtubule associated scaffold protein 1)
- RBPJ (recombination signal binding protein for immunoglobulin kappa J region)
- HSPH1 (heat shock protein family H (Hsp110) member 1)
- RAI1 (retinoic acid induced 1)
- ERRFI1 (ERBB receptor feedback inhibitor 1)
- STAT1 (signal transducer and activator of transcription 1)
- HIVEP2 (HIVEP zinc finger 2)
- DENND4A (DENN domain containing 4A)
- MAP3K14 (mitogen-activated protein kinase kinase kinase 14)
- RCOR1 (REST corepressor 1)
- CLTC (clathrin heavy chain)
- SKAP2 (src kinase associated phosphoprotein 2)
- ABL2 (ABL proto-oncogene 2, non-receptor tyrosine kinase)
- PDE4B (phosphodiesterase 4B)
- CAMK2D (calcium/calmodulin dependent protein kinase II delta)
- VCL (vinculin)
- SQSTM1 (sequestosome 1)
- NRF1 (nuclear respiratory factor 1)
- SMC3 (structural maintenance of chromosomes 3)
- GNAQ (G protein subunit alpha q)
- KDM5A (lysine demethylase 5A)
- BDP1 (BDP1 general transcription factor IIIB subunit)
- TMEM41B (transmembrane protein 41B)
- LOXL2 (lysyl oxidase like 2)

Decreased expression (100):
- MEST (mesoderm specific transcript)
- GAPDH (glyceraldehyde-3-phosphate dehydrogenase)
- PEG10 (paternally expressed 10)
- PTMA (prothymosin alpha)
- HSP90B1 (heat shock protein 90 beta family member 1)
- HMGB2 (high mobility group box 2)
- CALR (calreticulin)
- UBC (ubiquitin C)
- PRELID2 (PRELI domain containing 2)
- RPS27A (ribosomal protein S27a)
- TMSB10 (thymosin beta 10)
- MT2A (metallothionein 2A)
- EEF2 (eukaryotic translation elongation factor 2)
- RPS6 (ribosomal protein S6)
- PDE4D (phosphodiesterase 4D)
- HNRNPA2B1 (heterogeneous nuclear ribonucleoprotein A2/B1)
- NUCKS1 (nuclear casein kinase and cyclin dependent kinase substrate 1)
- BCOR (BCL6 corepressor)
- TMSB4X (thymosin beta 4 X-linked)
- RPL26 (ribosomal protein L26)
- YBX1 (Y-box binding protein 1)
- PDIA3 (protein disulfide isomerase family A member 3)
- ARL6IP1 (ARL6 interacting reticulophagy regulator 1)
- PDIA6 (protein disulfide isomerase family A member 6)
- RPL37A (ribosomal protein L37a)
- DYRK1A (dual specificity tyrosine phosphorylation regulated kinase 1A)
- CANX (calnexin)
- MKI67 (marker of proliferation Ki-67)
- MNAT1 (MNAT1 component of CDK activating kinase)
- KIF11 (kinesin family member 11)
- RAD21 (RAD21 cohesin complex component)
- RPS3 (ribosomal protein S3)
- BTBD3 (BTB domain containing 3)
- CENPF (centromere protein F)
- RPS19 (ribosomal protein S19)
- CSDE1 (cold shock domain containing E1)
- P4HB (prolyl 4-hydroxylase subunit beta)
- HSPA5 (heat shock protein family A (Hsp70) member 5)
- ZNF292 (zinc finger protein 292)
- CKAP5 (cytoskeleton associated protein 5)
- TM9SF3 (transmembrane 9 superfamily member 3)
- RPL38 (ribosomal protein L38)
- NFIA (nuclear factor I A)
- DLG1 (discs large MAGUK scaffold protein 1)
- HSP90AB1 (heat shock protein 90 alpha family class B member 1)
- CENPE (centromere protein E)
- RTN4 (reticulon 4)
- TOP2A (DNA topoisomerase II alpha)
- ASPM (assembly factor for spindle microtubules)
- APP (amyloid beta precursor protein)
- RPS12 (ribosomal protein S12)
- ZYG11B (zyg-11 family member B, cell cycle regulator)
- SMC1A (structural maintenance of chromosomes 1A)
- CCNB1 (cyclin B1)
- RPLP2 (ribosomal protein lateral stalk subunit P2)
- EPB41L2 (erythrocyte membrane protein band 4.1 like 2)
- HNRNPH1 (heterogeneous nuclear ribonucleoprotein H1)
- MYH9 (myosin heavy chain 9)
- ENO1 (enolase 1)
- RPS21 (ribosomal protein S21)
- SET (SET nuclear proto-oncogene)
- SRPK2 (SRSF protein kinase 2)
- TFG (trafficking from ER to golgi regulator)
- RPL23 (ribosomal protein L23)
- HOXA3 (homeobox A3)
- AKAP9 (A-kinase anchoring protein 9)
- DEK (DEK proto-oncogene)
- LDHA (lactate dehydrogenase A)
- CD44 (CD44 molecule (IN blood group))
- STRN3 (striatin 3)
- KHDRBS1 (KH RNA binding domain containing, signal transduction associated 1)
- TIMP1 (TIMP metallopeptidase inhibitor 1)
- SYNCRIP (synaptotagmin binding cytoplasmic RNA interacting protein)
- MED13L (mediator complex subunit 13L)
- GSTP1 (glutathione S-transferase pi 1)
- RBM39 (RNA binding motif protein 39)
- CALM2 (calmodulin 2)
- PTEN (phosphatase and tensin homolog)
- MAP4K5 (mitogen-activated protein kinase kinase kinase kinase 5)
- SPARC (secreted protein acidic and cysteine rich)
- ARHGAP35 (Rho GTPase activating protein 35)
- UQCRB (ubiquinol-cytochrome c reductase binding protein)
- DEPDC1B (DEP domain containing 1B)
- GSE1 (Gse1 coiled-coil protein)
- CEP192 (centrosomal protein 192)
- LOC112694756 (uncharaterized LOC112694756)
- PHF21A (PHD finger protein 21A)
- RRBP1 (ribosome binding protein 1)
- POM121 (POM121 transmembrane nucleoporin)
- RPL34 (ribosomal protein L34)
- RBM5 (RNA binding motif protein 5)
- RPL10A (ribosomal protein L10a)
- BUB1B (BUB1 mitotic checkpoint serine/threonine kinase B)
- PDIA4 (protein disulfide isomerase family A member 4)
- TPX2 (TPX2 microtubule nucleation factor)
- WDR11 (WD repeat domain 11)
- RPL8 (ribosomal protein L8)
- CELF1 (CUGBP Elav-like family member 1)
- PHC2 (polyhomeotic homolog 2)
- CKAP2 (cytoskeleton associated protein 2)
